# doxycycline DB00254 human GSE2624 sample 3076

Organism: Homo sapiens
Source: Enrichr library Drug Perturbations from GEO
Set type: genes differentially expressed after treatment with a drug or compound
Resource: http://www.ncbi.nlm.nih.gov/geo/

Up-regulated or higher (272):
ABTB2, ACLY, ACO1, ACTG1, ACTR3, ADAR, AHNAK, AKR1B1, ANXA3, ANXA7, APOBEC3B, AQP3, ARF3, ARHGEF16, ASS1, ATP1B3, ATP5F1A, ATP5F1C, ATP5MC1, B2M, BASP1, BAZ1A, BCL3, BIRC2, BIRC3,
BST2, CALM3, CANX, CAPN1, CAPRIN1, CCL20, CCT3, CCT8, CD58, CD83, CDC42EP4, CEBPD, CFB, CLSTN3, CLU, COBL, COL7A1, CSF1, CSNK1E, CSTB, CTSC, CXCL1, CXCL2, CXCL8, CYC1,
CYCS, DAZAP2, DDX18, DDX21, DENND2B, DNAJA1, EEF1A1, EEF1A2, EFNA1, EHD1, EI24, EIF1AX, EIF2AK2, EIF3M, EIF4A3, EIF4B, EIF4G2, EIF4H, EML3, ENO1, ENTREP3, ESPL1, ETF1, EXT1, FSCN1,
FTH1, G3BP1, GAL, GART, GAS1, GBP1, GCH1, GFPT2, GLO1, GOT2, GRINA, GRM4, H2AZ1, HADHB, HDGF, HINT1, HLA-A, HLA-C, HLA-F, HLA-G, HLA-J, HNRNPA1, HNRNPC, HNRNPCL1, HSP90AA1,
HSP90AB1, HSPA1B, HSPA5, HSPA8, HSPB1, HSPD1, ICAM1, IDH1, IFITM1, IFITM2, IFITM3, IFNGR2, IL32, IL6, IL6ST, IL7R, IRAK1, IRF1, JAK1, JUNB, KARS1, KLF5, KLRC1, KLRC3, KRT18,
KTN1, KYNU, LAMA5, LDHA, LGALS3BP, LMNB2, LOC642817, LPCAT1, LY6G6C, LYPLA2, MAP2K3, MCM2, MFAP1, MICB, MRPL9, MSN, MT1A, MT1B, MT1E, MT1F, MYDGF, NAB1, NBPF9, NDUFC1, NFE2L2,
NFKB1, NFKB2, NFKBIA, NFKBIE, NINJ1, NKG7, NNMT, NPM1, OAZ1, OGFR, OSMR, OTUD4, PABPC1, PARP1, PCOLCE, PDCD10, PIEZO1, PKM, PLA2G4A, PLAU, PLK2, PLPP3, PLXNB2, PPIA, PPID,
PRDX1, PRMT2IP, PSAP, PSMA3, PSMA4, PSMB2, PSMB9, PSMD10, PSMD3, PSME1, PSME2, PTGES, PTGS2, PYCR1, RAB9A, RAN, RELB, RHOG, RNF187, RNF4, RPL10, RPL11, RPL19, RPL24, RPL27A,
RPL31, RPL37, RPL5, RPL9, RPS11, RPS18, RPS2, RPS20, RPS21, RPS23, RPS24, RPS27A, RPS29, RPS3A, RPS4X, RPSA2, RTN4, S100A11, SAMD4A, SDC4, SDCBP, SELENBP1, SEPTIN2, SERBP1, SFI1,
SLC25A46, SLC39A14, SLC75A1, SLC7A2, SLPI, SNAPC4, SNRPB, SOD2, SPR, SQSTM1, SRSF4, STAT6, SYNGR2, TAP1, TAPBP, TARDBP, THOP1, TIMP1, TMBIM6, TMED2, TMEM109, TNFAIP1, TNFAIP2, TNFAIP3, TNFAIP8,
TNFRSF10B, TNIP1, TPT1, TRAF1, TRAF2, TRAF3, TRAF4, TRIM16, TRIM16L, TSPO, TUBA1B, TUBB, TUBB2A, TXN, TXNRD1, UBC, VDAC3, VIM, WNT6, YBX1, ZBTB5, ZC3HAV1

Down-regulated or lower (328):
AATF ACTL6A ACTN4 ADGRG1 ADM ADRM1 ALDOA ANXA2P3 ANXA5 AP2M1 AP2S1 APLP2 ARHGDIA ARHGEF18 ATF4 ATP1B1 ATP2A2 ATP5ME ATP6AP1 ATP6V0C ATP9A AURKB AXL B4GALT3 BANF1
BCLAF1 BHLHE40 BOP1 BTBD3 BTG1 BZW1 C1D CA9 CALCOCO2 CALU CAMTA2 CAPZA2 CBFB CBX1 CCN1 CCN2 CCT2 CD151 CD55 CD63 CD81 CDC25B CDC42EP1 CDK4 CDKN1A
CFL1 CGA CIRBP CKB CKS2 COL11A1 COL16A1 COL1A1 COL3A1 COL4A1 COL4A2 COPE COPS6 COQ9 COX6B1 CPNE1 CREB3L2 CREM CRIM1 CRIP2 CSNK2B CTNNA1 CXCR4 CYFIP2 DAP
DBN1 DDIT3 DDX39B DEK DHX30 DIAPH1 DLX2 DNMBP DSTN DUSP1 DUSP14 DUSP2 DUSP4 DUT DYNLL1 EEF1D EEF2 EID1 EIF3B EIF3CL EIF4A2 EIF4EBP1 EMD ERF ERGIC3
EZR FARSA FAU FERMT2 FHL2 FLNA FNDC3A FOXF2 FST FSTL3 FUS GANAB GARS1 GBE1 GDF15 GDI1 GNG11 GPI GPRC5A GPX1 GPX4 GSTO1 GTF3C1 HGS HMGA1
HMGB2 HMGN2 HNRNPAB HPCAL1 HYAL2 ID1 ID3 IDI1 IGF2BP3 IGFBP4 IGFBP7 IL11 INSL4 ITGA5 ITGB1 ITGB5 JAG2 JUND KLF9 KRT17 KRT7 LAMP1 LGALS1 MAP1LC3B MAPK1IP1L
MARCKSL1 MAZ MCRS1 MFAP2 MICAL2 MIF MRC2 MTCL1 MTHFD2 MYC MYH9 MYL6 NDRG1 NDUFA1 NDUFB8 NDUFS5 NDUFS8 NEK7 NME1 NME1-NME2 NME2 NPIPB3 NREP NUCLEOLIN NUMA1
ODC1 PALLD PDHB PEA15 PEG10 PES1 PFKM PFKP PFN1 PGAM1 PGD PGRMC1 PHB1 PICALM PLAUR PLOD1 PLP2 PMP22 PNPLA2 POLR2L POLR2M POLRMT PPIB PPP2CB PRDX4
PRRC2A PRSS23 PSMC3 PTBP1 PTPRK PTTG1 PUF60 PXDN RAE1 RAPGEF2 RBM3 RBM4 RERE RHOB RHOBTB3 RHOD RING1 RNF126 RNPS1 RPL10A RPL13 RPL13A RPL14 RPL17 RPL18AP3
RPL22 RPL23 RPL28 RPL29 RPL35 RPL38 RPL4 RPLP0 RPLP1 RPN2 RPS12 RPS14 RPS15 RPS16 RPS19 RPS5 RPS6 RPS7 RRP1B RTL8C S100A13 S100A2 SARS1 SART3 SCHIP1
SEM1 SENP3 SERPINE1 SERPINE2 SERPINH1 SET SGK1 SH3BP5 SIK1 SIVA1 SLC16A3 SLC1A5 SLC25A1 SLC25A3 SLC25A6 SLC29A1 SLC39A4 SLC3A2 SLC7A5 SNORA21 SNRNP70 SNRPA SNRPF SOX4 SREBF1
SRM SRP14 SRSF6 SSR2 SSR4 TAF10 TAGLN TAGLN2 TARS1 TAX1BP3 TCF12 TECR TENT4A TFPI TGFBI TM4SF1 TMED9 TMSB10 TMSB4X TOMM20 TOMM40 TPI1 TPM1 TPM2 TPX2
TRAM2 TRIM28 TRIP13 TRIP6 TUBA1A TUBA3C TUBA4A TUBB3 TUBB4B TXNIP UBA2 UBE2C UBE2S UCP2 UQCR11 UQCRQ USP11 VARS1 VEGFA XPO1 XPO6 XRCC6 YWHAB YWHAH ZNF146
ZNF787 ZWINT ZYX

Study: GSE2624
